Gene list: BRD-K72636697_QL-X-138_HA1E_24_h_3.33_um
Species: Homo sapiens
Database: Harmonizome dataset LINCS L1000 CMAP Signatures of Differentially Expressed Genes for Small Molecules
Set type: small molecule perturbation
Association: gene-small molecule associations by differential expression of gene following small molecule perturbation
Measurement: gene expression by L1000 assay

Increased expression (99):
PKN2, PNISR, POSTN, N4BP2L2, PRPF40A, PHIP, RAD50, CDK5RAP3, CASC3, CXADR, IRS2, ZIC1, CCNB1IP1, DDB2, VWA8, PCM1, HELLS, N4BP2L1, PAN2, FOXG1, SNHG32, NBR1, MBNL2, H2AC25, RNF115,
SLC6A15, MUM1, ACTMAP, GALC, CD44, ZNF271P, TPR, GTPBP8, AGTR1, BPTF, CDC45, SOX4, HEBP1, ANKRD36B, STOM, WDR19, TNPO1, ITM2A, RNASEH2A, KAT6A, FXR1, DEK, COG4, STAG2, NOP53,
IMPDH2, PARP6, EGFR, 1060P11.3, ZNF83, LMO3, H4C3, XIST, KLHDC2, CHI3L1, SNCA, ITPRID2, SYNE2, LETMD1, IGHMBP2, FANCL, TOMM20, SLC25A6, HSD17B2, TRD, GLUL, RB1CC1, NKTR, NUSAP1, CHMP4A,
TIMM9, PARP2, DCLK1, ID4, ITGB4, LOC100272216, GOLGA8H, CEBPD, DUSP6, E2F2, PTPRZ1, ZC3H14, ZNF638, USP1, ESD, OXA1L, SMC3, PAX6, SPAG7, HAUS4, TRIP6, SNX1, MED13, KDM5A

Decreased expression (200):
ABAT, TNS1, CNN3, KRT18, ADI1, CCL20, GPX3, ADGRG1, EGF, COL5A1, HMGCR, SLC2A6, KCNK3, SPOCK1, QPRT, IDI1, HHEX, IGFBP3, IGL, TNFAIP8, HYOU1, CCL2, ACKR3, VAMP8, TARP,
SST, PKM, EDN1, AKR1B10, EAF2, BIRC3, G3BP2, CLIC5, ABHD6, SLC43A3, BNIP3, PGK1, PGM1, PGC, JCHAIN, DHCR7, PSPH, RIN2, ST3GAL5, ACSL3, FADS3, HOMER2, EPB41L3, CD24, DHCR24,
YWHAB, KLF4, SCD, SDC2, ARF4, FN1, SEL1L, DOCK10, CXCL1, EGLN3, PEA15, PIR, GALNT2, XBP1, SQLE, P4HA1, ALDOC, P4HA2, AQP3, FKBP11, SESN1, SOAT1, ETS2, CKAP4, CCR7,
TACSTD2, LIPA, MAL, DBI, SLC7A5, SEC24A, CXCL11, DEFB1, HMGCS1, ASNS, SH2B3, PDIA3, TBC1D9, PLA2G2A, TARS1, CRELD2, CALU, LDLR, CTSC, RRBP1, FADS1, COL4A5, OAS1, NDN, CHST15,
NAT1, SLC39A14, SLC52A2, FBN1, FADS2, SLC16A1, EDEM1, ALDOA, ACP3, LRP8, TMEM100, PDIA6, IGKV4-1, NLRP2, PTBP3, PITX1, PSAT1, UXS1, SSR1, MYCBP, ACAT2, KDELR3, PTGS1, SDC4, CYP51A1,
FABP5, ANXA6, SERPINE2, CEMIP2, TNFAIP3, CPA3, SEC24D, PHLDA2, MSMB, HSPA5, CXCL8, ARG2, IL32, EBP, SCARB1, TPST2, NKX3-1, HSPB8, VCAM1, PAX8, PFKFB3, SLC16A3, EMP3, HILPDA, BCAT1,
ICAM1, GOLT1B, KRT8, MLLT11, PDIA4, IGSF3, PLOD1, INSIG1, ASPH, MSMO1, RSU1, LOXL1, KDELR2, NFE2L3, PYCR1, CSF2RB, CALR, FDFT1, KRT19, G6PD, SYNPO, GLIPR1, PPP1R3C, VDR, SKIC8,
RAB11FIP1, PHGDH, DAB2, ADAM19, P3H2, NSDHL, CTSZ, SUB1, DLK1, IGHM, PLOD2, DEPTOR, TCF4, CXCL10, DDIT4, SC5D, SRGN, ENO1, GDE1, ME1, GSTA1, GATA2, HERPUD1, PEG10, SORD
